BRD-K04409515
Homo sapiens, Harmonizome dataset LINCS L1000 CMAP Chemical Perturbation Consensus Signatures

Set type: small molecule perturbation
Association: gene-small molecule associations by differential expression of gene following small molecule perturbation
Measurement: gene expression by L1000 assay

Increased expression (224):
MYCBP2, ZNF211, FGD6, GGNBP2, STX3, CSPP1, TAX1BP1, ASAH1, THOC2, PGR, BRAF, FLRT1, IP6K2, UBE4A, KDM5A, ZDHHC11, RBBP6, RALGAPB, SPP1, GRAMD1C, THAP9-AS1, NEMP1, HECA, SETD2, CHIA,
KIF3A, FOXO3, ADAMTS9, CSNK2A2, BAMBI, DYNC1H1, TRIM33, TRIM66, CUX1, MCM3AP, RNF6, FUCA1, SLC24A3, KHDRBS1, GARS1, ZBTB5, ZNF267, BACH2, RND1, EBLN2, SASH1, URGCP, SEC24C, RRAGC, KATNA1,
CNNM4, FOXJ3, CENPU, PRDM10, AMFR, ATP1B1, HECTD4, TAOK3, EIF5B, CHD8, PRSS23, ZNF768, PMM1, ATXN7, OTUD3, GM2A, TTC21B, USP20, PDK3, ANKHD1, RAPGEF2, PPM1A, GJA4, DUSP14, NPC1,
RORA, CDK19, SVEP1, RALGAPA1, POU2F1, LRBA, CNOT1, STK26, GOLGB1, PTPN1, TBK1, WIF1, ZSWIM8, MUL1, SNRK, LPGAT1, HNRNPA1, SUZ12, SYNRG, HIVEP2, PSME4, TIAM1, ZNF304, FEM1C, TARP,
HEY2, MON2, ZBTB39, HSD17B12, STK17A, TRANK1, ZDHHC18, SNX10, SRP54, CEACAM1, INSR, CYFIP2, CA8, CA5B, ZFC3H1, SEPHS2, PLEKHM1, CHCHD7, ACVR2B, RBBP8, CARMIL1, GP1BA, F13A1, GOLGA8H, FKBP6,
AOC2, OSBP, USP16, PHF20L1, DIAPH1, ZKSCAN5, TOP2B, BRD8, KAT6A, SLC9A8, DKFZP586I1420, ZNF451, DHRS2, SEMA5A, RIPK2, CELF1, HSPB8, TPST1, DMTF1, USP9X, RNF4, TMEM41B, FOXO1, MCM9, SRSF11,
EIF1, KIF1B, RIPK1, ACSL3, ZFYVE9, SEC24A, DCP1A, RAP1GAP, TTLL3, OFD1, TENT5A, IL1R1, WIPI1, RAMP3, NSF, GAREM1, SYNJ1, GCC2, TMED5, WDR19, ZSCAN32, KCNE4, ANKMY2, PIKFYVE, PIK3C2B,
IL1RAP, CMTM6, TMF1, FNBP4, ZNF671, GPNMB, ZMPSTE24, ALOX12, PNN, GABARAPL1, KLHDC10, PARN, SCUBE2, DDX27, ABCC5, KLHL24, ITCH, ZNF200, CPD, EPS8, SYF2, CYP11B2, PAK3, ICMT, CSRNP2,
TMBIM6, RAD9A, USP47, DPP6, MED23, PAPOLA, CCDC186, ERCC5, NASP, WIPI2, SGPL1, GALNT11, GREB1, CTR9, SRI, C21orf91, TRIM38, TPPP, ADPGK, LEF1, WNK1, TMEM87A, IFT25, CTSH

Decreased expression (324):
DLGAP5, KLHDC3, PRR16, BANF1, CNPY3, NREP, TP53, YWHAE, MRPL2, TNNI3K, KRT12, KRT35, RARA, DHODH, SUPT3H, MEA1, CACNA2D1, SIRT5, IGFBP4, PFN1, PRR4, TFAP2A, NHERF2, MRPL9, RSPH6A,
QTGAL, GABRR1, LCT, GLP2R, NABP2, CHRM3, PTMS, GCNT4, PTPRJ, SH2D4A, USP27X, FOXE1, LINC00939, JPH3, AKIP1, POU4F3, KCNC4, SDAD1, LRIT1, UTS2, SPRYD7, GABRG2, LILRP2, NR1I3, CDH8,
RPP40, APOBEC3A, SV2B, KCNB2, NTF3, ATP8A2, EXOSC2, TBX5, EXT1, PDE5A, MMACHC, RAD51D, PDE11A, MTMR7, AKR1C4, GNG4, TGFB1I1, HRH4, MRPS18B, JUNB, SENP3, CFHR4, METTL16, CMA1, MTSS2,
SLC2A4RG, B3GALT2, TIMM8A, DSG2, P2RX6, CCDC90B, EFCC1, ADRB1, GRWD1, BDNF, ARF3, PLEK2, CDH18, HOXA2, GABRR2, CD302, ROGDI, HTR7, CDC42EP1, COL8A1, DCAF16, HECW1, ENSA, BMP10, C8A,
RABIF, FZD7, TBC1D29P, MEST, LPO, SPATA31F2P, PPP1R14B, MAPRE3, STRN4, FOXD1, PLEKHA2, PKD1L1-AS1, EMILIN2, CNTNAP2, TCP10L3, KCNH1, CRX, PXDN, MAP3K7CL, TAF1B, DLK2, PPP1R11, THOC6, CORO2A, DRG2,
SLC29A1, CALML3, SOX15, FXN, AMELY, FRMPD4, RAD51B, TUB, HOXA7, HTR7P1, CYP4F11, CRYGA, SURF2, COL19A1, WDR12, CAVIN1, VPS53, FCN2, MRGBP, OPRM1, COA4, EDIL3, DLGAP4, TPM4, GNRH2,
UTP25, GPR39, NIP7, SMR3A, PMF1, NEDD4, TRPM2, MAK16, ELOA2, KRTAP1-1, GNAT2, LILRA1, NEUROD4, MUSK, TSPAN2, DPYD, AVEN, FAM86B1, NECTIN3, PDLIM7, ALDH1B1, SSTR1, PNPO, TRIM3, TRIM16,
MRPL24, BYSL, OR10C1, HS3ST3B1, AKR1D1, GRID2, HPR, TIMM50, GLIPR1, GLRA2, ARSL, EXOSC5, FPGS, TES, CA5A, PTH2R, BFSP1, CCR3, PCDHGA1, WDR74, MYL9, EHMT1, MRM3, TBR1, TEX13A,
GABRA3, CFHR5, SRR, MUC7, PURG, SPOUT1, SARDH, ANAPC15, KHDRBS2, S100A7, CFP, CAMK4, LLGL1, CD96, BTBD2, NPC1L1, CACNG2, CHRNB3, RHBDL1, WSCD2, CYP2C19, SMYD5, ARRB1, GPR63, OTUD7B,
C4BPB, COA7, EHBP1L1, SCN2A, HTR1D, SEC14L2, MLLT11, MAGEC3, TAF7L, AGFG2, DDX31, FEZF2, EIF2B3, HOXD12, ASB9, FANCE, MBL2, CYP2R1, TPM2, FOXRED2, CACNB4, NEUROG2, RBMS3, TMEM185B, MYBPC2,
RBBP9, HSD17B8, VPS72, MAGIX, INSL3, BPY2, KCNIP1, KPTN, CHRND, MYBBP1A, TAS2R3, MYH13, ALX4, ATG7, TLR5, ZNF614, COL13A1, UBTF, MLST8, SLC26A4, SH3TC1, PACS1, PRKAR1B, XRCC4, HEMK2,
TSEN2, DLG2, PBOV1, EPHB2, DDX19A, PAFAH1B1, DDC, HES2, AKAP6, MED20, MRPS18A, FGF5, RIPOR1, KLK15, C5AR2, DAB1, F12, RPS6KA4, TAF1C, ADD2, RRP15, GABRA1, TLE5, MINDY3, HSF2BP,
GAST, TTLL12, ZXDB, PRB4, HBD, ZC4H2, PAGE1, NCOA2, MPDU1, SH3TC2, FGF12, SPMAP2, AKT3, RPH3A, ALG8, MCPH1, CDKN2A, NOL10, F9, NEUROD1, GRIK3, GABRB2, ASPHD1, EGFL7
